Set: CPC004 HA1E 24H-thiotepa-10.0
Species: Homo sapiens
Database: Enrichr library LINCS L1000 Chem Pert
Set type: genes differentially expressed after treatment with a drug or compound
Resource: https://clue.io/

Up-regulated or higher (44):
ABR ADRA1A AFF1 AHCYL2 ALDOA AOAH APOE ARID1A BBS4 BNIP3 CD8B CFLAR COLGALT2 CYP1A2 DDR2 DDX3X DNAH3 EID1 ELAVL1 ERG FLT1 FPGT IL16 ITGB4 JMJD7
JPT2 KCNH6 LAMP2 LRCH1 MEIS3P1 MTMR7 NALF2 NEUROG3 NPHS1 NPHS2 PHC1 PPID REEP4 WASHC3 ZNF407 ZWILCH ZWINT ZXDB ZXDC

Down-regulated or lower (59):
- ABCA5 (ATP binding cassette subfamily A member 5)
- ABCA6 (ATP binding cassette subfamily A member 6)
- ANAPC5 (anaphase promoting complex subunit 5)
- ATG3 (autophagy related 3)
- ATP6V0E1 (ATPase H+ transporting V0 subunit e1)
- BLZF1 (basic leucine zipper nuclear factor 1)
- C6orf62 (chromosome 6 open reading frame 62)
- CACNB1 (calcium voltage-gated channel auxiliary subunit beta 1)
- CAPRIN1 (cell cycle associated protein 1)
- CCL18 (C-C motif chemokine ligand 18)
- CDC14B (cell division cycle 14B)
- CDC42 (cell division cycle 42)
- CEP72 (centrosomal protein 72)
- COCH (cochlin)
- COL10A1 (collagen type X alpha 1 chain)
- CTBS (chitobiase)
- CTDP1 (CTD phosphatase 1)
- CUL9 (cullin 9)
- CYP3A43 (cytochrome P450 family 3 subfamily A member 43)
- DDX23 (DEAD-box helicase 23)
- DHRS2 (dehydrogenase/reductase 2)
- DNAH9 (dynein axonemal heavy chain 9)
- DOCK9 (dedicator of cytokinesis 9)
- DPT (dermatopontin)
- ENPP1 (ectonucleotide pyrophosphatase/phosphodiesterase 1)
- FAM149B1 (family with sequence similarity 149 member B1)
- FAM162A (family with sequence similarity 162 member A)
- GGA2 (golgi associated, gamma adaptin ear containing, ARF binding protein 2)
- GNB5 (G protein subunit beta 5)
- GYG2 (glycogenin 2)
- JADE2 (jade family PHD finger 2)
- KLF3-AS1 (KLF3 antisense RNA 1)
- LMX1B (LIM homeobox transcription factor 1 beta)
- NFKBIE (NFKB inhibitor epsilon)
- OR2W1 (olfactory receptor family 2 subfamily W member 1)
- P4HA2 (prolyl 4-hydroxylase subunit alpha 2)
- PGRMC1 (progesterone receptor membrane component 1)
- POLR1HASP (POLR1H antisense, pseudogene)
- POU3F2 (POU class 3 homeobox 2)
- SEC61A2 (SEC61 translocon subunit alpha 2)
- SMNDC1 (survival motor neuron domain containing 1)
- SNTB2 (syntrophin beta 2)
- ZNF451 (zinc finger protein 451)
- ZNF783 (zinc finger protein 783)
- ZNF79 (zinc finger protein 79)
- ZNF839 (zinc finger protein 839)
- ZNF84 (zinc finger protein 84)
- ZNF93 (zinc finger protein 93)
- ZNHIT1 (zinc finger HIT-type containing 1)
- ZNHIT2 (zinc finger HIT-type containing 2)
- ZNHIT6 (zinc finger HIT-type containing 6)
- ZNRF4 (zinc and ring finger 4)
- ZP2 (zona pellucida glycoprotein 2)
- ZPBP (zona pellucida binding protein)
- ZRSR2 (zinc finger CCCH-type, RNA binding motif and serine/arginine rich 2)
- ZSCAN12 (zinc finger and SCAN domain containing 12)
- ZSCAN16 (zinc finger and SCAN domain containing 16)
- ZYX (zyxin)
- ZZEF1 (zinc finger ZZ-type and EF-hand domain containing 1)
